Organism: Homo sapiens
Source: Enrichr library LINCS L1000 Chem Pert
Set type: genes differentially expressed after treatment with a drug or compound
Resource: https://clue.io/

Up-regulated or higher (55):
- ADGRG2 (adhesion G protein-coupled receptor G2)
- ATF3 (activating transcription factor 3)
- BCL2A1 (BCL2 related protein A1)
- BIRC3 (baculoviral IAP repeat containing 3)
- CADM1 (cell adhesion molecule 1)
- CCL4 (C-C motif chemokine ligand 4)
- CCN2 (cellular communication network factor 2)
- CCN3 (cellular communication network factor 3)
- CD55 (CD55 molecule (Cromer blood group))
- CDKN1A (cyclin dependent kinase inhibitor 1A)
- CHIC2 (cysteine rich hydrophobic domain 2)
- CLEC2B (C-type lectin domain family 2 member B)
- COL14A1 (collagen type XIV alpha 1 chain)
- CXCL8 (C-X-C motif chemokine ligand 8)
- CYP1B1 (cytochrome P450 family 1 subfamily B member 1)
- DAPK1 (death associated protein kinase 1)
- DDX10 (DEAD-box helicase 10)
- DKK1 (dickkopf Wnt signaling pathway inhibitor 1)
- DST (dystonin)
- DUSP6 (dual specificity phosphatase 6)
- EGFR (epidermal growth factor receptor)
- EGR2 (early growth response 2)
- EGR3 (early growth response 3)
- F3 (coagulation factor III, tissue factor)
- FCGR3B (Fc gamma receptor IIIb)
- FGF13 (fibroblast growth factor 13)
- FOSB (FosB proto-oncogene, AP-1 transcription factor subunit)
- GADD45A (growth arrest and DNA damage inducible alpha)
- GADD45B (growth arrest and DNA damage inducible beta)
- GULP1 (GULP PTB domain containing engulfment adaptor 1)
- H2AC6 (H2A clustered histone 6)
- HBB (hemoglobin subunit beta)
- ICAM1 (intercellular adhesion molecule 1)
- IL6 (interleukin 6)
- KLF2 (KLF transcription factor 2)
- KLF6 (KLF transcription factor 6)
- KYNU (kynureninase)
- LDB2 (LIM domain binding 2)
- MAFF (MAF bZIP transcription factor F)
- MCOLN1 (mucolipin TRP cation channel 1)
- OLFM1 (olfactomedin 1)
- OPN3 (opsin 3)
- PDGFRL (platelet derived growth factor receptor like)
- PLS3 (plastin 3)
- PMAIP1 (phorbol-12-myristate-13-acetate-induced protein 1)
- PTGS2 (prostaglandin-endoperoxide synthase 2)
- SHTN1 (shootin 1)
- SLC16A6 (solute carrier family 16 member 6)
- SMPDL3A (sphingomyelin phosphodiesterase acid like 3A)
- STARD13 (StAR related lipid transfer domain containing 13)
- TACSTD2 (tumor associated calcium signal transducer 2)
- TFPI (tissue factor pathway inhibitor)
- THBD (thrombomodulin)
- TSC22D3 (TSC22 domain family member 3)
- TXNIP (thioredoxin interacting protein)

Down-regulated or lower (19):
B4GALT5 JMJD6 CXCL11 CDC25A CLGN PCP4 TRAPPC3 CXCL13 SQLE FASTKD5 CTSZ GNAS PRAME CHGB MAGEA3 DDIT4 SRGN HSPA1A KRT5

Set: LJP006 HME1 3H-QL-X-138-1.11
